Set: BRD-K76450502
Species: Homo sapiens
Database: Harmonizome dataset LINCS L1000 CMAP Chemical Perturbation Consensus Signatures
Set type: small molecule perturbation
Association: gene-small molecule associations by differential expression of gene following small molecule perturbation
Measurement: gene expression by L1000 assay

Increased expression (205):
RNF115, BECN1, NUP133, SYPL1, NAA50, ILF2, KRR1, TFDP1, PSMD6, VTCN1, SP100, ENPP1, FANCI, MYB, LRRC40, CAB39L, NEIL3, MTREX, MRPL35, POLR1C, ATP2C1, LTBP1, HSPA14, HAS2, POP4,
DSCC1, CHTOP, INHBA, PSME4, GMNN, SMC4, GFPT1, POP1, IPO5, PSMA7, TARDBP, RFC3, GNL3, DCAF4, MCM4, MCM10, EHF, SEC23A, EIF4A3, HSPB7, FAU, CLDN8, SIM2, EREG, DHFR,
POLR2J4, VPS33B, GINS1, RAB27A, MOK, SDHB, TOR1AIP1, SERPINI2, WT1, TIMM50, PSMB4, DHRS2, PFDN2, TOX4, ZNF395, EFHC2, TAOK3, PDS5B, XRCC3, KCNK2, ARPC5, SNRPG, PNOC, VRK1, VAMP7,
EPYC, PCID2, FKBP14, MYO10, MTMR6, BZW2, MACROH2A1, MAPKAPK3, ETFA, UPK2, PAGE4, SLC35D1, PRKD3, RCN2, CCT8, GMEB1, CDT1, TMEM47, DYRK4, PKP2, UCHL3, PRUNE1, CELA2B, BTBD1, CAND1,
SMNDC1, TUBG1, MED4, NIT1, NDUFS1, HS2ST1, UCP1, SLC27A6, NDUFA7, PPIB, NPTN, ADNP, RPUSD2, BCL11A, PLSCR1, RPL26L1, DCK, LRPPRC, RAD51, KCNE4, ILK, NOP56, SHMT2, CLDN9, WDR76,
PPP1R3A, ZDHHC13, TJP1, PI15, TEX30, CUL4A, SOCS2, DECR1, ANKRD2, N4BP2L2, RPP38, GAS1, UBE2E3, TK1, DCUN1D2, GALNT3, ANKRD27, COX6A2, PACC1, CREB1, ERBB4, LARP7, ISG20L2, TRIM5, LNPEP,
UIMC1, TMX1, KDELR2, NEK3, NDUFV2, RGS13, WDR73, SLC39A6, WASHC5, ROCK1, SLC19A4P, ADGRF1, INPP1, ACTR2, FEN1, SLC6A11, PSMD12, KPNA3, SQOR, PTBP3, TCF21, FCF1, TRA2A, TMED10, CAAP1,
DEDD, MSH2, WASF3, BARX2, CHAF1B, CA3, NCOA3, EIF2S1, SERBP1, CORT, PPP1CB, DPM1, SLC14A1, LMO7, IL10RB, PEX13, AHCY, MACIR, ADI1, NEDD4, ANKRD1, PCNP, MIS18A, PRRC1, TAGLN3,
THBS1, MAGOH, USP14, CALB1, TAF7

Decreased expression (211):
ARHGEF5, CEP112, THSD7A, GNG11, ICAM1, APLNR, ANKRD40, EPHX1, HSPA1A, P2RX4, TNIP2, ITIH5, PPP1R11, DEFB4A, BHLHE40, GID4, ARHGEF3, FZD10, MTHFSD, TCF25, ANO10, TIE1, BCL3, GIMAP5, CDH5,
TBX3, CHST7, MAPK13, CTNNA2, KCTD7, STK32B, FUZ, LPAR6, MAGEA1, CD34, MAN1C1, EN2, PIM1, ABLIM3, PPFIBP2, PIH1D1, EPB41L3, BTN3A1, FTL, NMRK1, COL5A3, CD247, SPSB3, BTG2-DT, RRP8,
BDH1, DNAJB2, AKAP8L, COL18A1, WDR45, KDR, CX3CL1, STXBP1, DDAH2, ITGA9, PLPP3, PIK3IP1, GOSR2, TTC28, RAMP3, CTNS, GRK5, HLA-DQB2, CORO1B, SULT1C2, CCDC106, RNF19B, ADD3, MDK, CHAD,
BTRC, CLEC3B, SUN2, ADAMTS8, TAC1, RIPK1, ZRSR2, CXCL14, LDLRAP1, CDK19, CHST3, HLA-DRB6, HSD17B14, FAM3A, TNFSF10, ANGPTL2, PIGG, ZNF586, TNMD, PLXND1, TBCE, CISH, RET, SCN1B, PRKAB1,
GCNT3, MAF, PBXIP1, OCEL1, ADCY3, PRR5, PJA1, TSKU, GIMAP4, PQBP1, NOP53, MOCOS, PLXNA3, RABEP2, RASSF1, NUCB1, MAP4K4, SERPINB9, HMCES, SEZ6L, RENBP, ARAF, SV2C, RNF39, TOM1,
LTBP4, LAX1, GALNT12, CD6, KHDRBS3, TLE1, HHIPL2, GPC3, WDR33, UBAP1, STX18, EXOC3, TPK1, IER2, TRIOBP, GAK, PSAP, SLC6A20, NME3, KLHL22, CLDN5, GAD1, TLE3, VIM, ARSA,
VIPAS39, DNPEP, CUTA, FAM13A, ASXL1, TMEM140, INPP4A, PELI2, HTATIP2, TOM1L1, TYMP, PHF1, FCGRT, RETREG2, IRF1, CYB5R2, GPRC5B, PTCH1, CXCL8, COL2A1, STX6, SLC25A13, ZNF419, CD3D, BSDC1,
MAFF, PGAP3, RAMP2, CTAGE9, PALM, SOWAHC, NAA60, HMGCL, PRAF2, ASB9, UNC119, MAPK3, PRDM1, TMEM39B, EPHB3, HLA-DMA, AP2A2, BCL6, U2AF2, CTSF, CD3E, SDF4, FBXW4, ECHDC2, PDE1C,
PCDH12, CSTF2T, PHC2, BMP2, LAMA3, WFDC1, CH25H, CRTAP, CCSER2, UNC13B, SCLY
